OAT
Homo sapiens, CM4AI KOLF21J CRISPRi Gene Perturbation Atlas, Harmonizome

Up-regulated genes (204):
TEX13D, BCL6B, SPRR2E, TSGA13, LY6K, LOC124905976, SRGAP2B, NNMT, IGLON5, SPEM1, TAOK3, SLC23A1, GLRA3, MAJIN, OR56A3, PFKP, FAM13C, OR52N5, FNDC8, ARHGAP36, TDRD9, SOAT2, SDF2, TRIM55, NXPE4,
DUSP8, WNT11, FKBP1C, CSN2, ISLR2, TRPC5OS, CXCL1, CCN6, FAM110D, XAF1, TEX52, TYROBP, KCNK18, RBM24, RDM1, C8B, GH2, S100B, TUBGCP6, NDUFAF4, LCN15, SLC22A25, PRX, NEU4, CCDC198,
FMO2, FAM81B, IL26, C11orf87, CREB3L3, NWD1, UROC1, SYNCRIP, CHRNA6, TMEM132E, CLCA2, HRG, NKX3-2, HBA1, MAGEE1, KANK1, NEK9, P2RX6, SUPT20HL1, KCNA6, STX6, CCR8, RPL36A, SLC38A7, TGM3,
KCNT1, SGO2, SYNGR4, BCL2A1, PITX3, ZNF341, GDF10, STMND1, ANKRD13B, PTH1R, TMPRSS3, SPNS3, QRICH1, CCDC187, TINAG, TMPPE, HOOK3, P2RX1, SP6, JAML, SEC14L3, RPL28, PAX5, SPINK6, GPD1,
C15orf62, HBZ, LONRF3, ATP2C2, CYBB, P3H1, RUFY4, PCDHA7, MINDY4B, PRM1, DRD5, CACHD1, SPINK9, SCGB1A1, STING1, CLVS1, RTN4IP1, STRC, BCL2L15, PCDHA5, YBEY, HTR3C, PDLIM5, STRA8, SHTN1,
WFIKKN2, IGFL3, THAP8, TMOD4, OSBPL7, WDR44, QRFP, TOR1AIP2, ATOH7, MX2, TRPM5, TK2, LGALS7B, DNAJC7, ZAR1L, AP2S1, GRPEL1, GJB3, PCDHGA4, MISFA, SCN10A, GOLT1B, EDAR, TSPAN2, UGCG,
MED4, PLAAT2, TMEM72, EXOC1L, CCDC184, LYVE1, PLPP4, MYO19, ZNF462, PRELP, FAM167A, LRRC75B, SRMS, RTN4RL1, IL17RC, NBPF26, FSCN2, ELOVL3, SPTBN5, VMO1, LILRA5, ANKRD30B, MYO1A, PARD6B, PLET1,
DYNLRB2, GSDME, FDXACB1, GPR17, BATF, RAG2, SMAD1, CRYAA, TAS2R5, MTNR1B, NAT8, BFSP2, PDCD1, TNFAIP3, FZD1, B3GNT8, MAGEA6, ORM2, MS4A4E, GRINA, NYAP1, CTXND1, PIGC, NRAP, CNTN6,
GPAT2, CCNB3, TNFRSF17, TUBA3D
